Organism: Mus musculus
Source: Enrichr library Aging Perturbations from GEO
Set type: genes differentially expressed between older and younger samples
Resource: http://www.ncbi.nlm.nih.gov/geo/

Up-regulated or higher (316):
C920008N22Rik Zfp945 Tlr13 Cp Ly6a Ctla2a Mndal Lilrb4a Cd300lf Ada Cd300lb Col24a1 Snrnp27 Crip1 2610021A01Rik Gabrr2 Zfp119b Pcdhb9 Cwc22 Rps27rt Pisd Cyp4v3 3830403N18Rik Xist Smad6
Fli1 Ranbp3l Spint1 Parp9 Dhtkd1 Ccn2 Vwf Fut9 Ctsh Erg Zfp101 Serpina3n A030005L19Rik Lpxn Itgb2 Itgb8 Trim30a Lbr Dnase1l1 Abhd18 Serping1 Lrrc58 Cyp2e1 Dbi Serpinb6b
Gadd45a Nadk2 Capg Plscr2 D930002L09Rik Krtap5-5 C3ar1 Ly6c1 Banf2 Ugt1a10 Nxt2 Cd38 Gm3150 Cd52 Pla2g12b Gpr65 Lrg1 9030409C19Rik Sft2d3 Zfp958 Rbm3 Cyp27b1 Timm9 Vim Angpt1
Nwd1 Ms4a6d BB211804 Ceacam15 Phyhd1 Aif1 Slc25a16 Icam1 STXBP3A Mt2 A2m Atosa Plekhs1 Ch25h Ppbp Cd109 Gm14434 Parp3 Higd1b Rps19 D1Ertd564e Wfdc17 Gpr34 Rps24 Hmgb1l
Slc2a1 Cav1 Gm14419 Rps21 Megf9 2210418O10Rik Col11a1 Naip5 Etnppl Irf9 Ccnl1 1700064N11Rik Rufy2 Taf2 Ptgs2 Rarb Cybb Pla1a Naalad2 Clec4a3 Dpy19l4 B130052P14Rik Anxa3 Gfap C1qb
Mt1 Apba2 Proc Amd1 A730059M13Rik Itih2 Fam24b Unc5cl Fcho2 Rin2 Ifi27l2a Acp1 Fas Foxc2 Kcnk6 Hnmt Rnf125 Ddit4 Sgk3 Defb7 Oxt 2900092D14Rik Ly86 Podxl Stk25
Arrdc2 Spata6l Igsf6 Ccl6 Pros1 Agmo Dars1 9130604C24Rik Cst7 F3 Usp53 Wfdc15a Tmem182 Tmt1a Cdkn1a A530053G22Rik Slc6a20a 2010007E15Rik 1700012I11Rik Tox3 C77798 Evi2b Glmn Ints6l B2m
Klhdc7a B230114P17Rik Cyp2c29 Pcdhb3 Fmo2 Gtf2a1l Heph Erdr1x Ctla2b Rnpc3 Lyz2 Grifin Srgn Ms4a6b Fcgr3 Tmem256 D19Ertd409e Naip2 Gnptg Tecrl B230214O09Rik Slc18a2 Cebpd D13Ertd212e Reck
Mir1949 Lgals3 Cd48 Fgl2 C76555 GM19491 Gm10269 C4b Tcim Krcc1 Fbln5 Mgp Ptgds AW112010 Mab21l4 A330076H08Rik Morc2b Aldh1a7 Bend7 3300002P09Rik Edn1 Mpeg1 Fcer1g Usp9y Lmod3
D11Ertd717e Ncapg2 Tyrobp Socs3 Plin4 Aass Lcn2 6030422H21Rik Mapk4 Gm14288 Zc2hc1b Slc33a1 Sgk1 AI480624 Gjb6 Pfdn1 E430024C06RIK Arid1b Slc1a3 Ercc6 Arhgef37 Gm7072 Cirsr Il2rg Hddc2
Diaph3 Elapor2 Mup7 LOC100048884 Rpl37rt Tph2 Cfh Ndufs5 Ltc4s Gm2710 Cyp3a11 2810455D13Rik E330018D03RIK Fyb1 A330048O09Rik Scrg1 Sult1a1 Ins1 Ppp1r37 Lrif1 Ofd1 G530011O06Rik Sp3os Clec7a D030018L15Rik
Pole Ccl3 Higd1c Ifi27l2b Tgm2 Casp1 Ttr Casp12 Agl AI451250 Colec12 Pisd-ps1 Slc16a12 Ovgp1 Rps27l Nxpe4 Fcgr2b Stk11ip Cldn16 Pnisr Dmxl1 Cd68 Mgmt Ifitm3 Adgrl4
Cdh11 Depp1 Coxfa4l3 Itprid2 Tlr2 Zan 2810408B13Rik Alg6 B230209E15Rik Rbis Azgp1 Alb Slco1a4 Lyz1 Apod C030023E24Rik

Down-regulated or lower (284):
1700102P08Rik, 1700110I01Rik, 2310076G05Rik, 2900012M01Rik, 2900079G21Rik, 4833439F03Rik, 4921507G05Rik, 4930452G13Rik, 4930488L21Rik, 4930524O08Rik, 4932441J04Rik, 4933421H06Rik, Grp, 5830416I19Rik, 6430411K18Rik, 9430021M05Rik, A430088I17Rik, A730089K16Rik, Aatk, Ablim3, Actl6b, Adamtsl5, Adcyap1, Ahnak2, AI256396,
AI426330, Amn, Anxa9, Hap1, Arhgap36, Armh3, Atg101, Atp2c2, Axin2, Azin2, Baiap3, Bax, BC024139, BC062258, Bcl7b, Bdnf, Bnip5, Btbd2, C1ql2, C430003N24Rik, C86753, Cacnb3, Calca, Camkv, Cbln2,
Cbln4, Ccdc73, Ccl12, Cd70, Cdh15, Cdh6, Cdhr1, Cela1, Cenps, Cfap45, Chodl, Chst8, Chtf8, Cidea, Cldn5, Clec18a, Cnih3, Col13a1, Cpeb1, Crh, Crhbp, Crlf1, Ct55, Ctxn1, Cxcl10,
D14Ertd725e, D15Wsu126e, D7Ertd558e, Ddah2, Ddx41, Decr2, Dgkk, Dhcr7, Dnlz, Doc2a, Doc2b, Dpp6, Drgx, Dusp4, E130002L11Rik, Efhd1, Egfl6, Egr1, Egr3, Elavl3, Eml1, Emx2, Entpd6, Ern2, Fabp7,
Fat1, Fbxl15, Fhad1, Fos, Fsd1, Fxn, Fxyd6, Fzr1, Gabrg3, Gbx2, Gdnf, Gfod2, Glra2, Gm10308, Gm10501, Gm15122, Gm15666, Gm16845, Gm19345, GM19346, GM19586, Gm266, Gm4415, Gm7536, Gm9899,
Gnat2, Gnb2, Gpr17, Gpx3, Grik4, Grm8, Gtpbp6, H2-Q2, H2ac23, H2ax, Hjv, Hoxb5os, Hpn, Htr1d, Icam5, Ift122, Igfbp2, Il17a, Ints15, Irf2bp1, Jun, Kcna5, Kcnf1, Kcnh1, Kcnh5,
Kcnq5, Kctd16, Kctd4, Khdrbs2, Klhl10, Klhl23, Klhl8, Lamp5, Large1, Lhx2, Lhx9, Lingo3, Lman2l, Lmo1, LOC100502835, LOC100504128, LOC100504226, Lratd1, Lrtm2, Mab21l1, Mageb16, Map2k6, Map3k5, Map6, Mbd3,
Mdfic2, Medag, Mei4, Msto1, Mtag2, Mul1, Mup4, Myo1h, Nags, Ncdn, Ncoa5, Nell2, Neurod1, Nhlh2, Nit2, Arc, Nrn1, Nts, Numa1, Nxph2, Pagr1a, Paqr9, Pcdhb18, Phyhip, Pierce1,
Plekhg1, Plekhj1, Pnck, Pnma1, Pnoc, Popdc3, Pou4f1, Ppil1, Ppp1r11, Prdm8, Prox1, Prpf3, Prr3, Pth2, Pth2r, Pycr3, Qrfpr, Rab3b, Ramp3, Reep6, Rhpn1, Cck, Rnase6, Rph3a, Rprm,
Cabp1, Saa3, Scn1b, Scrn2, Serpina3g, Sgo2a, Sgta, Shox2, Slc17a6, Slc25a54, Slc27a3, Slc5a6, Slit1, Sorcs3, Spns1, Spryd3, Sptssb, Sst, Sstr2, Stip1, Sts, Stxbp1, Syndig1l, Taf6l, Tctn2,
Tekt5, Tenm4, Tent5a, Tmem121, Tmem163, Tmem179, Tmem216, Tmem278, Tnnt1, Tnnt2, Tpgs1, Trhde, Trim66, Trp53i11, Tst, Tubb3, Tubgcp3, Tusc2, Uck1, Vat1, Vps37b, Vsig8, Wdr83os, Wdsub1, Wif1,
Zbtb26, Zc3hav1l, Zfp12, Zfp296, Zfp324, Zfp354b, Zfp94, Zic1, Znhit2

Gene set: Mouse substantia nigra 10 months vs 18 months GSE45043 aging:242
Study: GSE45043
